Organism: Mus musculus
Source: Enrichr library RNA-Seq Disease Gene and Drug Signatures from GEO
Set type: genes differentially expressed between conditions of a GEO RNA-seq study
Resource: http://www.ncbi.nlm.nih.gov/geo/

Up-regulated or higher (499):
A4galt, Abcb4, Abcd2, Abcg4, AC125149, Adam19, Adamts14, Add2, Afap1, Ahnak, Alas1, Alox15, Alpl, Amigo2, Angptl7, Ank1, Ankrd6, Aoah, Apba1, Apoo-ps, Arfgap3, Arhgef12, Arid3a, Arl5c, Atosa,
Atp10d, Atp1b1, Atp1b2, Atp6v0a1, Atp7b, B3galt5, Bhlha15, Blvrb, Btnl10, C1qb, C1qc, Cacna1e, Cacna1h, Cacna1s, Card6, Cbx7, Ccdc157, Ccl5, Ccr9, Cd14, Cd2, Cd200, Cd209c, Cd247, Cd28,
Cd300c, Cd7, Cd8b1, Cdcp1, Cdh1, Cdh5, Cebpe, Cecr2, Ces2g, Chpf, Chst1, Chst10, Cited4, Cldn13, Clec12a, Col1a2, Col5a1, Coro2b, Cox6a2, Cplx2, Creb3l2, Creld2, Csprs, Ctla4, Cxcl10,
Cxcr3, Cybb, Cyp4f18, Daam1, Dennd2a, Derl3, Dnm3, Dstn, Dtd2, Dusp14, Dzip1, Eaf2, Ear6, Edem1, Elane, Ell2, Elmod2, Enah, Enpep, Enpp1, Entpd1, Eomes, Epcam, Epdr1, Epor,
Epx, Ermap, Etl4, Evc, F13a1, F2rl1, Faah, Far2, Farp2, Fas, Faxc, Fblim1, Fcna, Fgd6, Filip1l, Gas7, Gbp4, Gda, Gdpd1, Glcci1, Glis3, Rpl15-ps6, Hdac1-ps, Gm10182, Gm10263,
Hmgn2-ps, Gm10401, Rtraf-ps, GM10718, GM10800, Ywhaq-ps3, GM11518, Gm11960, Gm12161, Gm12191, GM13225, Gm14322, Gm14434, Zfp1009, Gm14735, Gm15501, Gvin-ps2, Gm20431, GM20489, GM20721, Gm21992, Gm26992, Gm28661, Gm29609, Gm3411,
Gm43302, Gm43739, Gm45234, Gm5431, Gm5518, Gm5815, Gm5828, Gm6594, Ncoa4-ps, Tmem267, Gm8355, Gm8420, Gm8730, Gm8818, Zfp966, Gm9625, Gpc1, Gpnmb, Gpr155, Gpr55, Gprin3, Gpx3, H3c10, Hdc, Herpud1,
Hid1, Hif3a, Hmox1, Hp, Hpn, Hsd17b1, Hsp90b1, Ly6a2, Igf2r, Igha, Ighe, Ighg2b, Ighg2c, Ighg3, Ighj1, Ighj3, Ighj4, Ighm, Ighv1-12, Ighv1-13, Ighv1-14, Ighv1-18, Ighv1-19, Ighv12-3, Ighv1-20,
Ighv1-21-1, Ighv1-22, Ighv1-25, Ighv1-26, Ighv1-28, Ighv13-2, Ighv1-31, Ighv1-33, Ighv1-34, Ighv1-35, Ighv1-36, Ighv1-38, Ighv1-39, Ighv1-42, Ighv1-47, Ighv1-49, Ighv1-5, Ighv1-50, Ighv1-53, Ighv1-55, Ighv1-58, Ighv1-61, Ighv1-62-2, Ighv1-64, Ighv1-66,
Ighv1-69, Ighv1-72, Ighv1-73, Ighv1-74, Ighv1-77, Ighv1-80, Ighv1-81, Ighv1-83, Ighv1-85, Ighv1-86, Ighv10-3, Ighv2-4, Ighv2-6, Ighv2-9-1, Ighv3-4, Ighv5-16, Ighv5-17, Ighv5-2, Ighv5-9, Ighv5-9-1, Ighv6-3, Ighv7-2, Ighv7-3, Ighv7-4, Ighv8-8,
Ighv9-3, Igkc, Igkj1, Igkj2, Igkj4, Igkj5, Igkv1-110, Igkv1-117, Igkv1-122, Igkv1-133, Igkv15-103, Igkv10-95, Igkv10-96, Igkv11-125, Igkv12-44, Igkv12-46, Igkv12-89, Igkv12-98, Igkv13-84, Igkv14-100, Igkv14-111, Igkv14-130, Igkv17-121, Igkv17-127, Igkv2-109,
Igkv2-116, Igkv2-137, Igkv3-1, Igkv3-10, Igkv3-2, Igkv3-4, Igkv3-5, Igkv3-7, Igkv3-9, Igkv4-50, Igkv4-51, Igkv4-54, Igkv4-55, Igkv4-57, Igkv4-57-1, Igkv4-58, Igkv4-59, Igkv4-60, Igkv4-61, Igkv4-70, Igkv4-80, Igkv4-90, Igkv5-43, Igkv5-48, Igkv6-13,
Igkv6-14, Igkv6-15, Igkv6-17, Igkv6-25, Igkv8-19, Igkv8-21, Igkv8-27, Igkv9-124, Igkv9-129, Igll1, Igsf3, Igsf6, Il2rb, Il7r, Irf4, Itk, Itsn1, Jakmip1, Jchain, Kcnj5, Kcnk6, Kcnmb4, Kel, Klf1, Klhl4,
Klrb1b, Klrb1f, Klrd1, Kmo, Kpna2, Lax1, Lef1, Lime1, Ltbp1, Lvrn, Ly6d, Lynx1, Map3k12, Mboat2, Mgam, Mgll, Mgst2, Mmp2, Mpo, Mrc1, Ms4a3, mt-Nd3, Mt1, Mt2, Mtif3,
Mtmr9, Mtus1, Mycn, Myh10, Myl10, Mylk3, Myo1d, Mzb1, Nanp, Nbea, Nfxl1, Nlrp1b, Nlrx1, Nod2, Ear1, Ca1, Ear2, Nr6a1, Nucb2, Nuggc, Numbl, Nxpe1-ps, Nxpe2, Olr1, Oosp1,
Pacsin1, Pakap, Paqr5, Paqr9, Pde2a, Pdia4, Pgr, Pik3r5, Pira2, Pklr, Plcd3, Plekha4, Plekha7, Plpp5, Pls1, Pltp, Plxdc2, Plxna3, Pou2af1, Ppfia4, Prdm1, Prf1, Prg2, Prl8a1, Prlr,
Prnp, Prr5, Prss34, Ptpn13, Pycr1, Rab39b, Rab7b, Rbm44, Rbm47, Rbpj-ps3, Rec8, Rgcc, Rhag, Rhd, Rnase4, Rnd3, Rpl15-ps2, Rplp0-ps1, Sag, Samd11, Scube3, Sdc1, Sec14l2, Sec24d, Selenom,
Serinc5, Serpine2, Serpinf1, Sgms2, Sgsm3, Sh3tc2, Siglech, Sla2, Slamf6, Slamf7, Slc22a23, Slc22a4, Slc25a21, Slc26a1, Slc27a6, Slc35d3, Slc37a2, Slc40a1, Slc41a2, Slpi, Smim1, Smpd3, Smtnl2, Sorcs2, Sox5,
Sphk1, Spire1, Spock2, Spon1, Spta1, Sptb, Srms, Sspn, St6gal1, St8sia1, St8sia6, Styx, Sulf2, Svbp, Tada2b, Tbx21, Trgc4, Tent5c, Tfcp2l1, Thbs1, Thrb, Tifab, Tlcd4, Tmem119, Tmem120b,
Tmem163, Tnfrsf19, Tram2, Trp53inp1, Tspan33, Ttll1, Txndc5, Upb1, Vpreb1a, Vpreb3, Wfs1, Wipf3, Xaf1, Xbp1, Xdh, Xkr6, Zbtb20, Zc3h12d, Zdhhc14, Zfp125, Zfp607a, Zfp827, Zfp960, Zxda

Down-regulated or lower (499):
Rps14, Dhx15, Gm5641, Tpm3, Cd47, Ddx3x, Cdk4, Tkt, Ppp1ca, Eif3c, Rpl3, Gm28438, Eef2, Gvin4, Rpl14, Cd93, Gm10123, Rps12-ps3, Gm21596, Mycbp2, Rpl8, Mlec, Vcp, mt-Nd4, Syncrip,
Parp1, Nopchap1, Caprin1, Purb, Nckap1l, Rps15, Gdi2, Pim1, Atp5f1a, Nsd1, Adgrg1, Khdrbs1, Cep85, Gm10288, Rpl35a, Rplp0, Eif1, mt-Nd6, Nr4a1, Ptges3, Sptbn1, Fut8, Rpl15-ps3, Eif3a, Rbbp7,
Muc13, Khsrp, Oaz1, Ddx21, Gm15500, Rad21, Psip1, Jak1, Slc25a5, Gnai2, Stag2, Pfn1, Ssr3, Uba52rt, H3f3a, Gpi1, Rpl6, GM15662, Pdia3, Uba1, Sik1, Spn, Mki67, Fxyd5, Srcap,
Brd4, Gm15459, Ripor1, Arid1a, Rpl19, Hnrnpd, Per1, Bclaf1, Hp1bp3, Arpc2, Rpl9, Rps11, Fam107b, Celf2, Ptprc, Smarca5, Ubap2l, Actr2, Sf3b1, Rpl21, Ptp4a1, Fos, Eif5, Pde4b, Gm9794,
Cnbp, Naca, Canx, Sumo2, Iglv1, Rps18, mt-Nd4l, Cnot6l, Hnrnpdl, Trim28, Mtpn, Lcp1, Scd2, Pabpc1, Ldha, Gnas, Ctnnb1, Sdcbp, Ptma, Paics, Eif4g2, H2-D1, Rpl17-ps8, Gpx1, Gm10275,
Ewsr1, Sfpq, Rpsa, Aldh2, Pkm, Serpina3g, Zfp106, Serinc3, Top2a, Rps15a, Sf1, Ptbp1, Tra2b, Pcna, Dazap2, Eef1g, Cltc, Ybx3, H3f3b, Smc1a, mt-Co1, Lars2, Lmo2, Pcbp2, Arhgdib,
Rpl4, Gspt1, Tm9sf3, Ywhae, Wasf2, Gvin2, Ipo5, Ucp2, Wdfy4, Calm3, Rpl13a, Cct5, Rpl32, Nup210, Igkv8-30, Rpl26, Tacc1, Tgfb1, Baz1b, Hnrnpa3, Mbnl1, Etv6, H2-Q6, Osbpl8, Hspa8,
Cfl1, Arid1b, Plek, Ccr2, mt-Co2, Rpl41, Myc, Macroh2a1, Itga4, Rps8, Rps17, Vim, Rps28, Eif4b, Msn, Rps6, Prpf8, Cdk6, Foxp1, Hnrnpu, Smarcc1, Actn4, Rps26, Fth1, Igkv1-88,
Hnrnpab, Numa1, Nono, Atp2b4, Naa50, Fam120a, Tmsb4x, Larp1, Zfp36, Cbfb, Eif4h, Chd4, Rps9, Cbx3, Pan3, Rps7-ps3, Hmgn2, Kmt2a, Rpl27-ps3, Morf4l1, Rpl27a, Gvin1, Cux1, Srsf2, Cggbp1,
H2az1, Igkv5-39, Rps5, Srrm2, Csde1, Pnrc1, Cnot6, Gcnt2, Tpt1, Gm28439, Hipk1, Mtrnr2l7, Rgs1, Eif5a, Smc3, Actg1, Diaph1, Pum2, Hnrnpa2b1, Ddx39b, Actr3, Rps10, Cbx5, Nucks1, Hnrnpf,
Mcm3, Dync1h1, Vars1, Ywhaz, Nucleolin, Iqgap1, Rps3a1, Egr1, Smc4, Gm7536, Ly6e, Lgals9, Rac1, Tax1bp1, Ubb-ps, Rcc2, Gm29216, Ubb, Ighv11-2, Flna, Tnfaip3, Ighv14-2, Eef1b2, Anapc5, B2m,
Rpsa-ps10, Hnrnpa0, Fosl2, Rps20, BC005537, Calm2, Stmn1, Plec, Jun, Rpl23a, Rpl18, Klf6, G3bp1, Hmgb1, Hnrnpc, Hnrnpul1, Gapdh, Fus, Rps6-ps4, Ftl1, Ppp6r1, Rap1b, Pa2g4, Rps6ka3, Impdh2,
Rpl15, Wnk1, Hnrnpa1, Rps27a, Tcp1, Dapp1, Acin1, mt-Nd1, Pgam1, Ranbp2, Rpl10a, Ran, Tnpo1, Rpl23, Zfp36l2, Dnmt1, Ncapd2, Mcm6, Elmo1, Tpr, Ptp4a2, Rps4x, Srsf1, Rplp2, Macf1,
Slc25a3, Brd2, Rpl13, Cct4, Kpnb1, Mapkapk2, Thrap3, Rpl17, Anp32b, Rps16, Rpl28, Srgn, mt-Co3, Sf3b3, Sell, Hcfc1, Chd9, Rps25, Dhx9, Eif3h, Srrm1, Rplp1, Notch2, Ybx1, Uhrf1,
Gm2a, Prrc2a, Dock2, Slc38a6, Rps2, Rrm1, Cdc42, Hsp90ab1, Eif4g1, Cd34, Arpc1b, Prrc2c, Top2b, Fosb, Ckap5, Tpt1-ps3, Polr2a, Tagln2, Calm1, Qki, Rbm39, Ddx6, Rbm3, Npm1, Mcm4,
Myh9, Rhoa, Rac2, Hspa9, Hspa5, mt-Nd2, Ankrd17, Dock8, Smarca4, Cyfip2, Anp32e, Emb, Bptf, Ube2d3, Dek, Mcm7, Slc38a2, Rpl10-ps3, Rps3a2, Nap1l1, Mcm5, Lmnb1, Ncor1, Pten, Hspa4,
Tmpo, Rps3, Son, Ssr1, Tubb4b, Set, Junb, Atp1a1, Plac8, Mybbp1a, Kif11, Noct, Rbm25, Atp5f1b, Ncoa4, Rpl28-ps1, Rpl7, Rpl11, Rps27, Eif4a1, Tab2, Hk1, Cmtm7, Rps24, mt-Atp8,
Zfp207, mt-Atp6, Srsf3, Rpl35rt, Ddx5, Arhgdia, Itm2b, Btf3, Akap13, Cd74, Papola, Nedd4, H2-Q7, Bzw1, Laptm5, Tln1, Hmgb2, Hsp90aa1, Psap, Kit, Hnrnpl, Rps19, Ipo7, Ubc, Ptbp3,
Rpl18a, Atp11b, Rgs2, Sf3b2, Angpt1, Igkv14-126, Coro1a, Atrx, Hspd1, Gnptab, Ankrd13a, Rack1, Elf1, Tuba1b, Cct2, Csnk1a1, Zmiz1, Hnrnpk, Huwe1, Igfbp4, Actb, Msi2, Srsf5, Pds5a, Calr,
Tubb5, Ikzf1, Ppia, Cd24a, mt-Cytb, mt-Nd5, Arf6, Adgrl4, H2-K1, Hnrnph1, Gm29013, Myb, Adam10, Hdgf, Capzb, Xpo1, Ssrp1, Ddb1, Eef1a1, Serbp1, Rpl14-ps1, Cnot1, Eif3f, Rpl7a

Gene list: Tet1 Bone Marrow (MPP cells) Knockout GSE65955
Study: GSE65955
